Gene set: CPC007 VCAP 6H-BRD-K72864428-10.0
Species: Homo sapiens
Database: Enrichr library LINCS L1000 Chem Pert
Set type: genes differentially expressed after treatment with a drug or compound
Resource: https://clue.io/

Up-regulated or higher (34):
ARID4B, BNIP3, BRD3OS, CROCCP3, DSG2, DTNA, GNAT1, HAVCR1, HUNK, IL12A, ISG20, ITSN2, KAT7, KCNA5, KCNJ9, KDELR3, KHDRBS3, LHX1, LSM7, MEAK7, MRM1, MYC, MYO1F, NCKAP1, NENF,
NPAS2, NR0B2, NTS, OGDH, PMS2P3, PRDX3, PRY, SERPINA6, TAF6

Down-regulated or lower (13):
TSPAN6, HADHB, CYB5B, BTNL3, ERG28, POLD4, DYRK1B, ITCH, DLK2, WDR26, PPP1R12B, LINC00588, CRELD1
